# tanespimycin-6985

Organism: Homo sapiens
Source: Harmonizome dataset CMAP Signatures of Differentially Expressed Genes for Small Molecules
Set type: small molecule perturbation
Association: gene-small molecule associations by differential expression of gene following small molecule perturbation
Measurement: gene expression by microarray

Increased expression (99):
- ZNF227 (zinc finger protein 227)
- DNAJA1 (DnaJ heat shock protein family (Hsp40) member A1)
- NPR3 (natriuretic peptide receptor 3)
- ZNF407 (zinc finger protein 407)
- DHRS2 (dehydrogenase/reductase 2)
- DNAJB1 (DnaJ heat shock protein family (Hsp40) member B1)
- NCAPH2 (non-SMC condensin II complex subunit H2)
- PDK4 (pyruvate dehydrogenase kinase 4)
- ERAP1 (endoplasmic reticulum aminopeptidase 1)
- GNG7 (G protein subunit gamma 7)
- N4BP2L2 (NEDD4 binding protein 2 like 2)
- ZNF571 (zinc finger protein 571)
- RFPL3 (ret finger protein like 3)
- PDE4DIP (phosphodiesterase 4D interacting protein)
- CACFD1 (calcium channel flower domain containing 1)
- ZNF136 (zinc finger protein 136)
- CLEC11A (C-type lectin domain containing 11A)
- LTBP2 (latent transforming growth factor beta binding protein 2)
- EPOR (erythropoietin receptor)
- CSRP2 (cysteine and glycine rich protein 2)
- HIKESHI (heat shock protein nuclear import factor hikeshi)
- PODNL1 (podocan like 1)
- CHORDC1 (cysteine and histidine rich domain containing 1)
- HSPA6 (heat shock protein family A (Hsp70) member 6)
- TRA (T cell receptor alpha locus)
- PRPF18 (pre-mRNA processing factor 18)
- SLC1A4 (solute carrier family 1 member 4)
- SH3BGR (SH3 domain binding glutamate rich protein)
- BGN (biglycan)
- GPR87 (G protein-coupled receptor 87)
- BST1 (bone marrow stromal cell antigen 1)
- PPP4R3B (protein phosphatase 4 regulatory subunit 3B)
- INPP5J (inositol polyphosphate-5-phosphatase J)
- GOSR2 (golgi SNAP receptor complex member 2)
- ARAP1 (ArfGAP with RhoGAP domain, ankyrin repeat and PH domain 1)
- ANXA2P3 (annexin A2 pseudogene 3)
- HSPH1 (heat shock protein family H (Hsp110) member 1)
- FXR1 (FMR1 autosomal homolog 1)
- HSP90B1 (heat shock protein 90 beta family member 1)
- PLA2G3 (phospholipase A2 group III)
- ABHD4 (abhydrolase domain containing 4, N-acyl phospholipase B)
- RFPL2 (ret finger protein like 2)
- BAG2 (BAG cochaperone 2)
- IRS2 (insulin receptor substrate 2)
- SERPINH1 (serpin family H member 1)
- CCNG2 (cyclin G2)
- FGFR2 (fibroblast growth factor receptor 2)
- NFKB2 (nuclear factor kappa B subunit 2)
- NAP1L2 (nucleosome assembly protein 1 like 2)
- PCOTH (prostate and testis expressed opposite C1QTNF9B and MIPEP)
- TP53I11 (tumor protein p53 inducible protein 11)
- SIKE1 (suppressor of IKBKE 1)
- CD44 (CD44 molecule (IN blood group))
- MALT1 (MALT1 paracaspase)
- ZNF165 (zinc finger protein 165)
- MED6 (mediator complex subunit 6)
- CACYBP (calcyclin binding protein)
- DNAJB4 (DnaJ heat shock protein family (Hsp40) member B4)
- ZNF419 (zinc finger protein 419)
- RCAN1 (regulator of calcineurin 1)
- CAMK2G (calcium/calmodulin dependent protein kinase II gamma)
- BTG2 (BTG anti-proliferation factor 2)
- DTNA (dystrobrevin alpha)
- NEU3 (neuraminidase 3)
- ZNF37BP (zinc finger protein 37B, pseudogene)
- IFNA14 (interferon alpha 14)
- NNAT (neuronatin)
- CTH (cystathionine gamma-lyase)
- RGS2 (regulator of G protein signaling 2)
- MLLT11 (MLLT11 transcription factor 7 cofactor)
- TMT1A (thiol methyltransferase 1A)
- TSPYL2 (TSPY like 2)
- PODXL2 (podocalyxin like 2)
- P4HA2 (prolyl 4-hydroxylase subunit alpha 2)
- CCDC186 (coiled-coil domain containing 186)
- CASP7 (caspase 7)
- DDIT4 (DNA damage inducible transcript 4)
- PIGQ (phosphatidylinositol glycan anchor biosynthesis class Q)
- ST8SIA3 (ST8 alpha-N-acetyl-neuraminide alpha-2,8-sialyltransferase 3)
- ADCY7 (adenylate cyclase 7)
- GLS2 (glutaminase 2)
- ADM (adrenomedullin)
- SLC7A11 (solute carrier family 7 member 11)
- RRBP1 (ribosome binding protein 1)
- RCAN3 (regulator of calcineurin 3)
- JAK2 (Janus kinase 2)
- HSPA1A (heat shock protein family A (Hsp70) member 1A)
- MXD4 (MAX dimerization protein 4)
- IGFBP3 (insulin like growth factor binding protein 3)
- SEL1L (SEL1L adaptor subunit of SYVN1 ubiquitin ligase)
- COL6A1 (collagen type VI alpha 1 chain)
- SLC5A3 (solute carrier family 5 member 3)
- EMID1 (EMI domain containing 1)
- ZKSCAN3 (zinc finger with KRAB and SCAN domains 3)
- ARL4D (ARF like GTPase 4D)
- BTN2A2 (butyrophilin subfamily 2 member A2)
- HSPA4L (heat shock protein family A (Hsp70) member 4 like)
- PRB1 (proline rich protein BstNI subfamily 1)
- ORC5 (origin recognition complex subunit 5)

Decreased expression (100):
TIMM9, EML4, NCAM2, STBD1, SYTL2, GPR19, CHAC1, UBL4A, CDK3, NUP42, MFSD12, ZFTA, HIRA, ESRP2, C10orf88, TOLLIP, TRMU, FKBP10, PLA2G15, SETMAR, PUS1, FOXD1, ACKR3, DNAAF2, ZNF232,
BOLA1, ADGRA3, HTRA2, ASTE1, TFRC, RGS16, CNP, LRFN4, MOCS3, ZNF239, OSGEPL1, BLM, CISH, PRKRIP1, REPS2, ID1, PLK2, JUNB, CDR2, SLC25A22, PCF11, BIK, WDR76, P2RX5, RPUSD2,
FERRY3, ZXDC, RAPGEFL1, CHKB, EGR3, POLR1G, TRAF5, RIBC2, CTSK, CLN6, MYC, PLD3, PMS1, RGS19, DTL, NPY5R, E2F8, RBM14, PARD6A, RRS1, MXD3, TIPIN, ENTR1, BCOR, IER2,
LAMA3, PALB2, P2RY2, ZNF692, SMAD7, ANKRD36B, CEBPA, ZNF8, TIPARP, MCM10, SLC25A28, LIN37, CPTP, RECQL4, SPATA2L, PGP, ZBTB25, COA7, SLC29A3, RPS6KA4, CSTF3, GABPA, STK25, PWP2, NXT1
